Synergistic Anti-Leukemic Trc105 Decitabine GSE147503 1
Homo sapiens, Enrichr library RNAseq Automatic GEO Signatures Human

Study: GSE147503
Set type: genes differentially expressed between conditions of a GEO RNA-seq study

Up-regulated or higher (250):
SCAPER, ADAM19, ZNF366, NLRC4, SIMC1, PARM1, COTL1, GRN, AGO4, ID2, BCL11A, LSP1, PLXNB2, PLEKHG4B, WDFY4, NAPSB, TGFBI, S100A8, RGS3, RPS6KA4, SFMBT2, CTB-133G6.1, CD53, UHRF1, CRYBG3,
ANXA6, SNX18P3, CLEC10A, RUNX3, ADGRE2, BMF, SEMA4A, CD74, ITGB7, MYO5C, IFI44, IFI30, RASSF4, CSF1R, IL10RA, SPP1, ATP10A, LITAF, TRIM22, CCDC186, RNF213, ITM2C, TNS3, LYZ, ITGAL,
S100B, ZNF704, DLG3, AHNAK, KIAA0930, ASGR2, SLC8A1, AFF3, ACY3, DAPP1, CRYBG1, CELSR1, MS4A7, S100A9, SPON1, ADA, MX1, IFI44L, LGALS3BP, H2AC19, TENT5A, VCAN, CXCR4, ATP10D, TTN,
HLA-DRB1, LTBP3, MAP1A, LTB, PLEKHO1, OLFM1, MNDA, TRIO, HIVEP3, ICAM1, GLIPR1, PNRC1, NRG4, DSE, DDIT4, PLAC8, ADAM28, CCSER1, CYTH4, SPNS3, IRF8, FHDC1, FGR, CARD11, BLNK,
CD300E, CSF3R, CERK, RPL13AP5, FLT3, SORL1, CTSH, BCL2, TNFSF15, MRC2, BCL6, TYMP, STAT1, SCN8A, BANK1, IL6R, CST3, RAB11FIP1, DNASE1L3, CAMK2D, SATB1, MN1, BEX1, SDK2, CCDC141,
H1-3, XAF1, NEDD9, PIK3CD, SERPINA1, MVB12B, PDE7A, VCAM1, TRIM38, HRNR, SERPINF1, HLA-DRA, PLBD1, KIT, C1QTNF4, PATJ, RNF168, ANKRD18A, CD22, ITGB2, WDR49, MALT1, ARHGAP25, TMSB10, IGF2R,
MPO, ANKRD20A5P, BACH2, CD3E, MPEG1, MDFIC, RORC, OAS1, NDST3, MEGF9, OAS3, CTSW, ZAP70, C9orf72, MKI67, RP11-424C20.2, TNFAIP3, NIN, SULF2, CTSZ, MRC1, FXYD5, LRP1, PRTN3, SAMD9L,
PACSIN1, TIFAB, RASSF2, PLD4, FAT3, FCHSD2, PALLD, CD1C, DTX4, CENPE, HLA-DQB1, NALF2, NOTCH1, COL6A1, CCR2, PRAM1, HLA-DPB1, COBLL1, BAHCC1, ABI3, PARP14, CYFIP2, SAMHD1, NFIL3, SH3KBP1,
HLA-DPA1, UNC93B1, PAK1, IFI6, MAP3K1, CCR6, KIFC1, DPEP2, DOCK10, HLA-DMB, GBP1, XYLT1, OAS2, TTC7A, C1orf162, BUB1B, NEIL3, KCTD12, CD1D, PAG1, SYT2, THEMIS2, IL17RE, MED13L, CD96,
SGPL1, CD48, LRRK2, XCR1, ANPEP, JAML, TASL, TLDC2, AKNA, ADGRE3, IGFBP7, MS4A6A, FCN1, SRGAP3, NUSAP1, HDAC9, TCF4, FGL2, GXYLT2, MME, LDLRAD4, RUNX2, IL1R1, TSPOAP1, IL2RG

Down-regulated or lower (250):
ABCC4, ABCD3, ACTBL2, ACTBP11, ACTBP2, AFAP1L1, AKAP19, ALDH1A1, ANK1, AP000275.65, ARAP3, ARHGAP21, ARHGEF12, ARMC8, ASAP2, ATP2A3, ATP6V0A1, ATP6V0A2, AVPR1A, BCL2L1, BCL6B, BLVRB, BMI1, BMP2K, BTBD8,
CALCRL, CASP3, CAVIN1, CAVIN2, CCND1, CCNG1, CD63, CD9, CDC42BPA, CDC42BPB, CDC42SE1, CDS2, CERS2, CFH, CITED2, CKB, CLEC1B, CMAS, CNST, COL6A5, CSF2RB, DAD1, DDX19A, DENND4A, DIAPH1,
DLC1, DNAJC6, DNM3, DUSP6, ECE1, EGFL7, EHD2, ELOVL6, ELOVL7, EMILIN1, ENDOD1, ESAM, ESYT1, ETV4, EXOC3L2, F2R, F2RL3, FADS2, FBN1, FCER1A, FERMT3, FGD5, FHL2, FKBP10, FRMD3,
GADD45A, GALNT1, GALNT13, GATA1, GATA2, GFI1B, GFOD1, GMPR, GNAI1, GNS, GP1BA, GRB10, GSPT1, GUCY1B1, H2AJ, H2BC26, HBD, HBG2, HDAC7, HEPH, HLF, HMGN2P40, HSPA5, HSPG2, IL1B,
IL2RA, IL7R, ILK, INPP4B, ITGA2B, ITGA6, ITGA9, ITGB3, ITGB4, KALRN, KEL, KIFC3, KLF1, LAPTM4B, LAT, LCA5, LIMS1, LMNA, LMO2, LRBA, LRRC8B, LTBP1, LTF, LYN, MAP3K5,
MAST4, MAX, MCTP2, MED12L, MEIS1, MFSD2B, MGAT4B, MGLL, MLLT3, MMP14, MMRN1, MPIG6B, MPP1, MTRNR2L13, MTSS1, MTURN, MYH10, MYL4, NEO1, NHSL2, NPR3, NR5A2, NRIP1, NTS, NUDT4,
ODC1, PARVB, PDCD4, PDE3A, PDLIM5, PDZD8, PEAR1, PF4, PIP5K1B, PLA2G7, PLEKHG1, PLEKHG3, PLK2, PLVAP, PNP, POTEJ, PPBP, PPIF, PPM1F, PRDX1, PRICKLE1, PRKAR2B, PRKCQ, PROS1, PSMC1,
PSTPIP2, PTGS1, RAB11A, RAB27B, RAP1B, RASGRP3, RASSF9, RBM38, RCL1, RGS18, RIPOR3, RP11-1212A22.1, RP11-124D2.7, RPS2P5, RRN3, RUFY1, RYR3, S100A16, S100A6, SAMD14, SAXO6, SELP, SKI, SLC25A37, SLC37A1,
SLC40A1, SLC44A1, SLC44A2, SLC8A3, SNRK, SOCS2, SPTA1, SPTB, SPTBN2, SSX2IP, STAB1, STAT5A, STOM, STON2, STXBP5, TAGLN2, TAL1, TBC1D4, TC2N, TEK, TENT5C, TGFB1, TGFB1I1, THBS1, TIMP3,
TLN1, TM4SF1, TMEM163, TMEM164, TMEM200A, TNC, TPM1, TPST2, TRIM24, TRIM34, TTC27, TTC7B, TXNDC5, UBASH3B, VCL, VPS37B, VWF, XK, YBX3, YES1, YOD1, ZEB2, ZFPM1, ZFPM2, ZMYND8
